Organism: Homo sapiens
Source: CM4AI KOLF21J CRISPRi Gene Perturbation Atlas, Harmonizome

Up-regulated genes (265):
MYOM3, C3orf80, MARK2, TAF9B, BDKRB1, OR52P1, PUF60, SCN10A, CCDC154, LOC124902436, RBM19, TRPC7, EIF1B, ZNF80, MYH4, ATP5PD, KCNT1, TRAPPC12, NBAS, RFPL2, KATNB1, YPEL4, HORMAD2, RNF17, SRD5A2,
GREM1, PLEK2, NKAIN2, ANGPTL6, IFNK, DNAI7, MAOA, HPGD, CXorf65, EPSTI1, MBNL2, CADPS2, HTR3E, FGD2, JAML, PHEX, LURAP1, IFNAR1, FCER1G, HS6ST3, LRRC32, JUN, FNDC9, ZNF285, ABCA9,
RHOJ, CEACAM8, CYP20A1, C9orf152, FGL1, DIRAS2, LRRC51, POU4F2, UBQLNL, TOMM5, LRRC73, PREX2, ZPLD1, SFTPB, NYAP2, ISLR, C11orf42, MROH2B, RPEL1, COL5A3, NPFF, MAPK7, TUBA8, ADGRG1, MGP,
IL16, KLK6, B3GNT8, AICDA, GALNT15, THSD1, DCAF12L2, BDKRB2, APOL6, MICU2, TMPRSS5, TTLL13, TIMM23, NAPSA, LYZL6, LOC114841035, ACTL8, FGF18, SPEGNB, CFAP298, BIRC3, RLN1, ENTHD1, GDPD5, PCOLCE2,
NLRP9, SPATA25, LTK, CTXND2, CCL25, SEMA3A, ADGRE3, DEFB109B, P2RX5, TRIM54, KIAA0586, IL1A, MKNK2, EFHB, TRPV3, MYF6, TPRX1, PRSS22, KCNA7, ZC3H12D, FCN3, RS1, ASAH2, RFX6, TLDC2,
OR2AT4, FAM161B, MYL10, CYP4Z1, DMBX1, SLC34A1, GLUD2, OR56A3, RAD23B, ATOH1, H2BK1, UGT2A1, HKDC1, ANXA8, C2CD4A, AMIGO3, SF3A2, DSG3, C11orf96, TAF9, PLA2G7, TDRD9, MT1M, EPN3, NLRP14,
GH1, IFNE, PAPOLB, ZNF316, TMEM229A, NMBR, TSPAN19, PIWIL3, PI16, SMIM38, OR9H1, CATSPERH, CRYGA, SPHK1, SPIRE2, PCMTD1, PRELP, IL40, FAM181B, TIGD3, CNNM1, COIL, TMEM42, CXCL2, OR2D2,
KASH5, PRF1, MRGBP, PCDHGB4, NR1H4, MTMR4, LITAF, SYNGR4, SPRR2A, PLPBP, GUCY2F, PLPP4, NCCRP1, FETUB, SOST, NUP85, NOX1, VWC2L, CFAP69, H3-5, VTCN1, ECHS1, NPIPB9, TRIAP1, BHLHE40,
TBC1D30, ANGPTL3, FNDC8, PCDHB7, SCGB3A1, MAPRE1, SOX21, TSPAN7, CASTOR1, INSRR, ANXA13, DDC, TGM5, ADAM2, LYG2, POLR3E, SLIT1, LMOD2, CLXN, ABCC11, RAMP3, TIMD4, COX7B2, HSPB6, ERMP1,
DYDC1, PHOX2A, ZNF527, HES6, GREM2, ATP5MGL, CYP2A6, PNLIPRP3, TRPM2, OR14A2, DUXB, CSRP3, LOC124904542, CRYGB, CDHR4, EDDM3A, CRYGN, LINGO4, SLC6A17, NWD2, CCDC63, SRGN, TMEM121, ZG16B, TRIM9,
CORT, NIPAL4, C4orf50, VAX2, MYO1A, DHH, LYZ, MAEL, LBHD1, PROM2, BAZ1A, BNIP5, CPSF4L, SCNN1B, NT5DC4

Silenced gene: TM6SF1
